Insulin-Induced Serine 22 Retinoid GSE147687 1
Mus musculus, Enrichr library RNAseq Automatic GEO Signatures Mouse

Study: GSE147687
Set type: genes differentially expressed between conditions of a GEO RNA-seq study

Up-regulated or higher (250):
1700028B04Rik, 1700028K03Rik, 1700030K09Rik, 1700088E04Rik, 1700109H08Rik, 4930519G04Rik, 4933406P04Rik, 5730455P16Rik, AC139131.1, Ada, Adora3, Agbl2, Akr1a1, Ano4, Aph1c, Apon, Atp6v1g1, Avil, Birc3, Blnk, Brsk2, Btbd16, C130050O18Rik, Ca8, Ccdc17,
Ccdc60, Ccdc89, Ccl28, Ccnc, Cd300a, Cd40, Cdc50a, Cdh23, Cgn, Cibar1, Clca3a2, Cops2, Cpne9, Csdc2, Cyp4f41-ps, D830039M14Rik, Daglb, Dbn1, Defb42, Dennd1b, Dock3, Dpy19l4, Drc1, Dtx1, Dzank1,
Eef1akmt2, Eif3m, Eif4ebp3, Ermap, Fam169a, Fcer2a, Fes, Fgl1, Foxp2, Gabrb1, Gata5, Ggnbp1, Glyat, Gm10145, Gm10155, Gm10171, Gm10479, Gm10638, Gm10941, Gm11879, Gm11960, Gm12112, Gm12191, Gm12286, Gm12424,
Gm12630, Gm12912, Gm14388, Gm14393, Gm14439, Gm14567, Gm14648, Gm14667, Gm14780, Gm15452, Gm15542, Gm15823, Gm16061, Gm16125, Gm17509, GM17615, Gm18492, Gm20458, Gm20521, Gm20796, Gm26920, Gm28551, GM29106, Gm3724, Gm43191,
Gm4332, GM43518, Gm43587, Gm4767, Gm4791, Gm5292, Gm5586, Gm5776, Gm5805, Gm5822, Gm6158, Gm6451, Gm6863, Gm6916, Gm7808, Gm7902, Gm8250, Gm8797, Gm8839, Gm9830, Gm9920, Gnaz, Gng7, Golph3, Gpm6b,
Gprin3, H3f3a, Hmgn2-ps, Hmgn2-ps1, Hopx, Hsd3b2, Idi1-ps1, Ireb2, Itgb1bp2, Kank3, Kcnc2, Kcnip4, Kcnrg, Lair1, Lck, Lgi1, Lpar6, Sap25, Lrrc2, Lysmd3, Manea, Marchf7, Mesp2, Mettl26, Mkrn3,
Mmel1, Moap1, Ms4a6c, Mag, Mthfs, Mutyh, Myom2, Naaladl1, Nans, Ninj1, Nkain1, Npr3, Nr1i3, Tec, Nsa2, Oaz2-ps, Ociad2, Ocstamp, Ogfrl1, Or5au1, Pcdhb5, Pclo, Pde8a, Pgk1-rs7, Plekha4,
Ppp1ccb, Pramel36, Pramel40, Ptpn22, Qtman, Ralgps2, Ramacl, Rbm3-ps, Rbm7, Rdh9, Rnase10, Rnf32, Rnft1, RP23-417L14.6, Rpl10a-ps1, Rpl13-ps6, Rpl14-ps1, Rpl17-ps10, Rpl22, Rpl22-ps1, Rpl31-ps8, Rpl34-ps2, Rpl9-ps6, Rps12-ps24, Rps12-ps26,
Rps19-ps3, Rps3a2, Rps6-ps1, Rps6kl1, Rragd, Sec61b, Setd4, Slc16a4, Slc25a48, Slc35g2, Slc7a14, Slc7a2, Slc9b1, Slurp1, Smarca5, Smim15, Snapin, Spon1, Sptbn4, Ssmem1, Stkld1, Stoml2, Stx19, Sypl2, Tbp,
Tcea2, Tex13b, Tmem101, Tnfrsf13c, Lcp1, Trim65, Tubgcp5, Tymp, Ugt2b1, Upp2, Usf2-ps1, Usp45, Vmn1r65, Xlr, Yme1l1, Zbtb17, Zbtb8b, Zfp120, Zfp133-ps, Zfp472, Zfp58, Zfp68, Zfp72, Zfp971, Zmynd12

Down-regulated or lower (250):
Adat3, Rpgrip1, Zfp781b, Rad18, Fbxl22, Hoxb5, Ankrd40cl, Gm19078, Arhgap30, Pakap, Gm14226, Gp1bb, Htr2b, Cecr2, Dpcd, Fbxl18, Mlec, Uba1y, Dnajc7, Plagl2, Ttc41, Med11, Gm4366, Gm9403, Gm3362,
Gm8172, 3110053B16Rik, Nnat, C2, Srrm3, Sult6b1, Snx3, Foxp3, Celf3, Rpl19-ps11, 4930465K10Rik, Gm2011, Csmd3, Slc39a8, Gm11346, GM17420, Gm5784, Cd8a, Asb1, Gm45140, Rpsa-ps2, Foxd2, Gfpt2, Trim17, Acsf2,
Mpp4, Pim2, Zfp580, Stap1, Rpusd2, Pycard, Cspg4, Sfswap, Derl3, Tmem19, Lrp2, Nrip3, Prss53, Gm10357, Emx2, Tnfrsf4, Rnft2, Gm26558, Zfp646, Synpo2l, Cggbp1, Serpine3, Lrrc20, Gm28042, Gm16042,
Mettl21c, Zfp865, Hoxa6, Ints15, Cfap184, Mest, Zfp384, H2ac23, Gm15725, Mcmdc2, Sbspon, Krtcap3, Smg6, Dnah7b, Rchy1, Llph-ps2, Vmn2r55, 5330438D12Rik, Irx1, Pde4c, Proser3, Klhl35, Ctf2, Cspg5, Epha5,
Asb18, Gm8181, Alms1-ps1, Gm5884, Rhbdl2, Gm12161, Ankrd44, Slc7a7, Prame62, Vrk3, Zbtb32, Magix, Rps8-ps5, Slc60a2-ps2, Zfp628, Rac2, Psme3ip1, Cd274, Adam28, Myrf, Gm28778, Erln, Lrrc28, Nanp, Gm12366,
BC024978, Rnf216, Cntnap1, Gm6345, Nr2c1, Gpr157, Ankrd6, Pate2, Tmc4, Kremen2, Cers3, Best1, Vwa3a, Ppp4r1, Sp2, Zc3h3, GM10042, Psen1, Ess2, Gm5431, Sart1, Upf3a, Tbc1d25, Pcdhga10, Tecpr2,
Igf2bp2, Gm6430, Mmrn2, Bcdin3d, Mgat5, Gm29609, Kansl3, Shld1, Gm14584, Nuggc, Il16, Faah, Snx19, Epb41l4a, Dyrk1a, Zfp109, Cass4, Nat8f4, Gm10286, Lrguk, Cd200l1, Mast1, P2rx1, Slc23a2, Ophn1,
Slc23a3, Smarcc2, Daxx, Gm44259, Qtgal, Ldlrad3, Trim30b, Lrrc74b, Zfta, Gm15421, Cxcl16, Gm10240, Gjc3, Gm14681, Serpinc1, Hivep1, Tmem158, Slc35f5, Rps18-ps5, Btrc, Prkdc, Gm9385, Gm13199, Gm11517, Cntd1,
Abca4, Pcdhga12, Slc38a11, Pecam1, Vmn1r-ps128, Egf, Cbarp, Scnn1a, 9330161L09Rik, Gna11, RP24-229E19.1, Gm9958, Slc38a7, Foxk1, Usp22, Hspa12a, Syp, Mcu, Ap1g1, Acp2, Mfap3, Psg23, Gm9923, B3gnt8, Slc38a12,
Gm12918, Ubtfl1, Col23a1, Il5ra, Pgap3, Npas1, Grin2d, Gm13370, Gm7329, Gm2399, Akr1cl, Zfyve28, Gm15953, Zfp687, Ccr9, Fut2b, Comp, Phf21b, Mzf1, Slc9a7, Clmn, Lgals3bp, Zbtb21, Gpbar1, Prdm11
